Organism: Rattus norvegicus
Source: Enrichr library DrugMatrix
Set type: genes differentially expressed in rat or human cells and tissues after a compound
Resource: https://ntp.niehs.nih.gov/drugmatrix/

Up-regulated or higher (313):
A2m, Abca8a, Abcb11, Abhd2, Acaa1b, Acad8, Acadl, Acads, Acat1, Acox2, Acsl1, Acsm2, Adam10, Afg3l2, Aif1, Akr1d1, Alas2, Aldh6a1, Ang, Anpep, Apcs, Apoa1, Apoa5, Apoe, Arf5,
Arl1, Asgr1, Asgr2, Atp5f1d, Atp6v0b, Babam2, Bsg, Btg2, C1qb, C1qc, C1s, C2, C3, C4bpa, C4bpb, C5l1, C9, Ca3, Carhsp1, Ccni, Cd14, Cd302, Cd36, Cd53, Cd63,
Cd74, Cdc50a, Cdh1, Cfi, Chac1, Cib1, Clec4f, Clu, Col18a1, Copz2, Cotl1, Cox7a2l, Cox7b, Cp, Cpb2, Cpn1, Cstb, Ctla2a, Ctsc, Ctsf, Ctsh, Ctss, Cxcl1, Cxxc5, Cyp2a2,
Cyp2c22, Cyp2c6, Cyp3a18, Cyp51, Dcn, Decr1, Dhrs1, Dio1, Dnpep, Dohh, Dpys, Dram2, Dynll1, Ebp, Ebpl, Echs1, Eci3, Eef1b2, Eef2, Lbp, Emc3, Erlin1, F10, F5, Fabp7,
Fads1, Fads2, Fbxo9, Fcgr3a, Fdft1, Fetub, Fgb, Fkbp11, Fmo5, Fndc3a, Foxa2, Fth1, Furin, Fzd5, Gadd45a, Gcgr, Gdf15, Gdi2, Glyatl2, Gmfg, Gmppa, Gne, Gpnmb, Grhpr, Grn,
Gstt3, Hck, Hexa, Hibadh, Hmgcs1, Hmox1, Hnrnpk, Hp, Hpn, Hprt1, Hrg, Hsd17b2, Hsd17b6, HSD3B, Ibsp, Idi1, Ier2, Ifngr1, Il1rap, Irf1, Isyna1, Itih3, Itih4, Itm2c, Jak3,
Junb, Kdelr1, Klkb1, Kmo, Lamtor2, Lcat, Lcn2, Lgals3bp, Lhpp, LOC100910973, LOC498277, Lrp1, Lrpap1, Ltap1, Lurap1l, Ly86, Lyve1, Lyz2, Mal2, Masp1, Mfge8, Mgat1, Mgat2, Mgst1, Mlycd,
Mmaa, Mogs, Mrpl41, Msmo1, Msrb1, Mst1, Mtarc1, Mvd, Mvk, Naxd, Net1, Nfib, Ninj1, Nipsnap3a, Nit1, Nit2, Nme2, Nop53, Npc2, Nr0b2, Nrbp2, Nsdhl, Nubp1, Nupr1, Oaf,
Orm1, Os9, P4hb, Pacc1, Pbld1, Pccb, Pck1, Pck2, Pcolce, Pdia3, Pdia5, Pfdn5, Pigr, Pklr, Plac8, Plbd1, Plbd2, Plekhb1, Plg, Plk2, Plpp5, Pnrc1, Polg, Pon1, Prdx4,
Prkd3, Prodh2, Prph, Psmb10, Psmb9, Psme2, Psph, Ptpn18, Rab5if, Retsat, RGD1309362, RGD1564906, RGD1565157, Rida, Rnase4, Rnaset2, Rnf130, Rpl10a, Rpl39, Rps20, Rps3a, RT1-Da, RT1-DMb, S100a9, Sc5d,
Scarb1, Scoc, Scp2, Sdf2l1, Sdf4, Sec11a, Sec11c, Sec22b, Selenof, Serp1, Serpina10, Serpina11, Serpina3c, Serpina3n, Serpina7, Serpind1, Serping1, Sigmar1, Slc16a1, Slc19a2, Slc22a7, Slc25a10, Slc27a2, Slc37a4, Slc40a1,
Slc66a2, Slc6a13, Smpd1, Smpdl3a, Snw1, Sparc, Srd5a1, St3gal6, Stap2, Stat1, Stat3, SULT1C1, Swi5, Tbca, Tmcc2, Tmed9, Tmem14c, Tmem176a, Tmem183a, Tmem205, Tram1, Tspan12, Txn1, Txndc15, Txnip,
Tyrobp, UGT1A6, Ugt2b15, Upb1, Uqcrc2, Uxt, Vdac2, Vtn, Wbp1l, Yipf1, Zfp36, Zfp36l1, Zfp598

Down-regulated or lower (287):
Shmt2, Acadvl, Btf3, Sds, Tsku, Kcna2, Tst, Mrpl9, Insig2, Capn15, Depp1, Urah, Alb, Ttn, Akr7a3, Psmd4, Lipc, Stac3, Cbs, Syvn1, Hacl1, Banf1, Hmga2, Abcb6, Ppa1,
Papss2, LOC685548, Ndufb10, Ldhal1, Gls2, Rps17, Cmbl, Acta2, Use1, Etfb, Adhfe1, Gchfr, Psmc2, Rps11, Cth, Sult1e1, Ddc, Ltbp4, Gjb1, Cisd1, Pecr, Cyp2e1, Snx3, Gars1, Fbp1,
Prodh1, Apoc1, Pgk1, Uso1, Ces1c, Rpl6, Ndufb8, Hnrnpm, C1qbp, Nlgn2, Ccl6, Acsl4, Nipsnap1, Mgmt, Tcp1, Prdx1, Lypla2, Cela1, Gamt, Acaa2, Dab2ip, Enpep, Acly, Nrep, Tubb4b,
Ethe1, Tmem97, Cyp2f4, Hspb8, Tacr1, Stmn1, Rpl32, Wfdc2, Inhbe, Pdia4, Macrod1, Tm4sf4, Fmo3, Clp1, Atp5mf, Atp5mc1, Ehhadh, Cltc, Cyp2c11, Pgam1, Tmem50a, Sult1a1, Hadhb, Vps51, Inmt,
Rarres2, Mif, C1qa, Ghdc, Dstn, Psmb7, Bzw1, Ndufv2, Ankrd13c, Crym, Esd, Dusp7, Slc7a9, Mdh2, Gclc, Crem, Cops9, Dpp4, Slco2b1, Grpel1, Mdh1, Tmt1a, Tob2, Azgp1, Ca5a,
Cox5a, Sumo3, Immt, Acy1, Creld2, Map2k5, Ddx6, Pah, Hspe1, Cisd3, Pgrmc1, Puf60, Abhd14b, Tpt1, Ndufa5, Haao, Hao2, Dsp, LOC100125365, Rbp1, Cavin3, Ppif, Acox1, Gstm1, Gsta3, Baat,
Dmgdh, Usp7, Gsta2, Rnf10, Serpina3m, Prps1, Dusp3, Pabir1, Aldh3a2, Bkgd, Cdo1, Popdc2, Abcc2, Uox, Nptxr, Ahcy, Pts, Psmb3, Phlda3, Pmvk, Sdhd, Dhtkd1, Aadat, Mrps5, Dpagt1,
Thada, Adss2, Dcxr, Gnmt, Phb2, Sptbn1, Psma5, Pyroxd2, Fmo1, Araf, R3hdm2, Dpyd, Rps15, Cyp4f6, G0s2, Shfl, Mbl1, Enpp3, Cmpk1, Ephx1, Amfr, Dst, Nfe2l2, Ncln, Trak1,
Npm1, Uqcrh, Psma1, Rdh7, Psma4, Creg1, Suclg1, Tmem256, Fabp1, Pnpla2, Glul, Vdac3, Spp2, Nr1h4, Gfm1, Apoa2, Sdhb, Znrf1, Slc39a8, Sult2a1, Pttg1ip, Msl2, Gbe1, Jchain, Sephs2,
Cyb5a, Tat, Cdh17, Tfrc, Fasn, Ldha, Csad, Cuta, Tent2, Cldn3, Cept1, Eif5, Ammecr1l, Clpx, Tsc22d1, Pcca, Psmg1, Ppp4r3a, Ddx42, Ftcd, Lypla1, Rps19, Isca2, Adi1, Mrfap1,
Bcap31, Hadh, G6pc1, Atp5mc3, Ppp1r3c, Pon2, Psmd11, Pnp, Diaph1, Ndfip1, Atp5f1a, Comt, Cyp3a9, Adora3, Mgat4b, Adh1c, Adtrp, Rps6, Ugdh, Anp32e, Hspa5, Rpl23, LOC679725, Slc22a18, Slc22a1,
Kynu, Hsd3b7, Ndufs7, Gys2, Maob, Cyp3a23-3a1, Glod5, Acadm, Slc39a4, Sod1, Ugp2

Gene set: Bromfenac-5 mg/kg in CMC-Rat-Liver-5d
